Hey2 KO mouse GSE6526 sample 1508
Mus musculus, Enrichr library Gene Perturbations from GEO

Study: GSE6526
Set type: genes differentially expressed after knockdown, knockout, mutation or overexpression of the named gene
Resource: http://www.ncbi.nlm.nih.gov/geo/

Up-regulated or higher (340):
Cox6a1, Sat1, Tma7, Arhgef5, Elobl, Gspt1, Fads1, Rps7, Map2k1, Ctsd, Cisd1, Mrfap1, Crip2, Gpx4, Cpt1a, E430024C06RIK, Col6a1, Endod1, H2az1, Rbm20, Akr1a1, Stk10, Arln, Fos, Aldh3a1,
Tmem176a, GM19558, Gja1, Ssr3, Upk3b, Ldha, Znhit6, Atp6ap1, Hspa1a, Ptgis, GM19420, Ctsz, Cyba, Romo1, Timp3, C3, Plin2, Ppib, Slirp, Rps3a1, Spp1, Sdc4, Tinagl1, Bicc1, Itpripl2,
Gclc, Ifi27, Vgll3, Tmem160, Fis1, Ugt1a10, Slc44a2, Tmem98, Uprt, Hmgn2-ps1, Psma4, Atp1b1, Tceal9, Dnajb9, Ezr, Rnf187, Igf1, Slc48a1, Kank1, Dcn, Olr1, Ctsh, Pdpn, Ccng1, Gm2a,
Ndufa2, Man1a, Tspan8, Ca9, Plod2, Psmb4, Prdx1, Ahr, Aldh1a1, Col5a2, BC094435, Gsta4, Vcp, Ptgs1, Moxd1, Aplp1, Mdh2, Lamp2, Dstn, Uqcr11, Ndufa8, Mat2b, Atp5mk, Gsn, Rbp1,
Msln, Cd200, Mmp3, Atp5mj, Klf9, Gas6, Pgk1, Igfbp7, Slc39a8, Anxa5, Laptm4b, Rps8, G6pdx, Tec, Rbm3, Rnf128, P3h4, Sparc, Tmem45a, Pgam1, S100a16, Rpl14, Stk26, Polr2g, Mgst1,
Serpinb6b, Xpnpep1, Atp5f1e, Dap, Krt19, Micos10, Anapc13, Gtf2b, Selenom, Acaa2, Mmadhc, Cobll1, Anxa3, S100a10, Cox7a2, Bace2, H2-T23, Zc2hc1a, Bcap31, Ndufa13, S100a4, Gabarapl1, Adh5, Brd2, Pkm,
Dcbld2, Cdon, Slc66a3, Gas5, LOC100504949, Mid1ip1, Ndufc1, Lgals3, Bnc1, Rplp0, Hspa1b, Aldh2, H2ac25, Psma7, Stx7, Anp32b, Crip1, Gadd45a, Tm4sf1, 3930401B19Rik, Mt1, Ndufb11, Pmepa1, 1200015M12Rik, Cox6b1,
Hacl2, Slc25a5, Fgf18, Nbdy, Atp6v1a, Ndufs5, Vbp1, Atp5pf, Ppl, Pttg1, Gm6788, Col3a1, Gstp1, Samsn1, Lox, Rpl36al, Rpl36a, Afap1l2, Hacd4, Atp5pb, Inf2, Htra1, Polr2l, Cstb, Tmem176b, Glrx5,
Col4a5, Gpi1, Scap, Zmat3, Nherf1, Rhpn2, Piezo1, Lrrn4, Mettl9, Ccdc80, Nop10, Hprt1, Pdha1, Atp6ap2, Uqcrh, Omd, Timp1, Npc2, Slc16a1, Mknk2, Cox19, Qdpr, Psma5, Bltp2, BC029722,
Lpl, Col4a2, Bsg, Muc16, Dbi, Odc1, Ndufb7, Gpm6a, Pnp, Aqp1, Gstm5, Dynlt3, Rpl11, Smdt1, Smpd3, Cyb5a, Malat1, Gpc4, Lratd2, Pir, Pgrmc1, 2410004B18Rik, Mapk13, Crtap, Txn1,
Zfas1, Trf, Rspo1, Prdx5, Gng12, Chchd2, Ccnd1, Gng10, Col6a2, H60a, Ly6a, Bex3, Fam234a, Cystm1, Mt2, Tdrp, Bscl2, Me1, Nfe2l2, Esd, Tmem147, Gm8203, Eno1b, Rars1, Pacsin2,
Mcl1, Pmaip1, Cox5a, Gsta3, Tfcp2l1, Fxyd3, Akirin1, Pgd, Ndufs8, Anxa8, Mcts1, Vti1b, H2bc4, Phf10, Gm10221, Serpine1, Ndufa1, Ifrd1, Lamtor3, Exosc9, Cebpb, Morf4l2, Esyt2, B4galt1, S100a6,
Tuft1, Clic4, Fbln2, Myrf, Klf4, Lsm4, Rnh1, Thbd, Rps27l, Bgn, Psmd14, Aldoa, Pcolce, Upk1b, Gm10709, Zfp275, Rbms1, Prss12, Cfh, Shtn1, F11r, Rbbp7, Rpl34, Nupr1, Adam9,
Spns2, LOC100503055, Prg4, Snhg8, Saraf, Gm3150, Gstm2, Ypel2, 1200016E24RIK, Reep5, Rab9, Rdh10, Serpinb2, Ostm1

Down-regulated or lower (260):
2310022B05Rik 3110039M20Rik Ackr3 Acta2 Actr3 Adamts1 Adamts9 Adamtsl3 Adgrg6 Akap12 Anapc5 Angpt2 Ank Ankrd50 Antxr1 Arl4c Arl5a Asah1 Asns B2m Bmp4 Bms1 Btf3 C1ra C1s1
C78339 Calm2 Capn2 Capza2 Cav2 Cavin1 Cbr2 Cbx3 Ccdc68 Ccn2 Ccnyl1 Cct5 Cd24a Cd9 Cdc42ep3 Cdh11 Cdh2 Cfl1 Chsy1 Clk1 Clptm1l Clu Cnbp Cnksr3 Cnn2
Col14a1 Col1a2 Col2a1 Col6a3 Csrp1 Csrp2 Ctnna1 Cxcl12 Dcaf13 Ddr2 Ddx39b Dek Dkk3 Dpysl2 Dusp4 Eef1e1 Efhd2 Egr1 Ehbp1 Eif3e Ell2 Emb Emc2 Emg1 Enah
Enc1 Ep300 Erdr1x Ero1a F2r Fabp5 Fat1 Fmnl2 Fn1 Foxa2 Foxg1 Fzd5 Gabarap Gadd45g Glipr1 Glrx Glud1 Gm10335 Gm12191 Gm13363 GM3601 Gm4076 Gm5643 Gm8225 Gm8894
Gpc6 Grb10 Grn Gsto1 H3f5 Hacd1 Hipk2 Hk2 Hmga2 Hnrnpa0 Hnrnpf Hnrnpu Hspd1 Igfbp2 Igfbp3 Il33 Inppl1 Itm2b Itm2c Kbtbd2 Kdm3a Kpna2 Lgals1 LOC100044627 LOC630855
Lum Lxn MARC2 Marchf8 Mical1 Mmp2 Mob4 Mrpl13 Mrps6 Mxra8 Myh10 Myl9 Myo10 Nab2 Nae1 Ndnf Neat1 Nedd9 Nexn Nfil3 Nfkbia Nme1 Myc Npm1 Nrn1
Oaf Olfml2b Id3 Pam Pamr1 Pawr Pcbp1 Pcbp2 Pdcd6 Pdcl3 Pdgfrb Pfn1 Phb2 Pisd-ps1 Pitrm1 Pla2g4a Plac8 Plec Plpp3 Pltp Ppa1 Ppia Ppp1r12a Ppp4r2 Prelp
Prrx1 Prss23 Psmd6 Ptma Ptms Rab38 Raet1a Rap1b Rbm45 Rbpj Rcn3 Rhob Rnf44 Rpl10a Rpl19 Rpl23a Rpl26 Rpl31-ps12 Rpl31-ps17 Rpl32 Rpl37a Rpl7 Rpl8 Rps2 Rps23
Rps24 Rps5 Selenok Selenop Sema3c Serpinb9 Sfrp2 Sgce Sgk1 Shisa4 Skap2 Slc12a2 Slc12a7 Slc24a3 Slc38a1 Slc7a2 Smyd2 Snai2 Snrnp27 Snrpe Snrpg Spcs3 Sptan1 Sqle Srsf5
Stmn1 Sumo2 Svil Tacc2 Tagln Tcp1 Tgfb1i1 Tgif1 Thbs1 Thsd7a Timm17a Tjp1 Tmbim1 Tmem87a Tmsb10 Tmt1a2 Tpm2 Tpm4 Tpp1 Tsc22d1 Tubb2b Tubb5 Txndc5 Uba3 Ube2e3
Vcl Vdac2 Vegfd Vim Washc5 Wdr82 Ywhah Ywhaz Zfp36l2 Zyx
